# K562 BMS-265246 10UM 24H

Organism: Homo sapiens
Source: Enrichr library Sciplex Drug Perturbation Signatures 2025
Set type: genes differentially expressed after treatment with a drug or compound
Resource: https://jaspar.elixir.no/

Up-regulated or higher (499):
ABCA3, ABCC1, ABCC4, ABL1, ABTB2, ACACA, ACSS2, ACTR6, ADAMTSL4, ADGRB3, ADGRV1, ADPGK, AFG2A, AGAP3, AGPAT4, AHCTF1, AIG1, AK1, ALDH18A1, ALDH1A2, ALG8, AMOTL1, ANAPC1, ANK3, ANKRD10,
ANKRD12, ANKRD17, ANKRD27, ANO10, AOPEP, AP3B1, APPBP2, AQR, ARHGAP21, ARHGAP22, ARHGAP6, ARL15, ASH2L, ASPH, ATAD2, ATF6, ATIC, BABAM2, BAZ1B, BCR, BLM, BMP2K, BRI3BP, BUB1, C2CD3,
CALN1, CALU, CAMKMT, CARD11, CCNB1IP1, CCNT2, CD164, CDC42BPA, CDC42EP4, CDC42SE2, CDC45, CDIN1, CDK6, CDKAL1, CEP170, CEP57L1, CEP83, CEP95, CEPT1, CFH, CGGBP1, CHD8, CHID1, CHORDC1, CHST11,
CHSY1, CNKSR3, CNST, CNTNAP2, COG5, COL15A1, COL6A5, COLGALT2, COMT, COQ4, CPAP, CPEB4, CPED1, CPNE7, CREB3L1, CSDE1, CSMD1, CSPP1, CSTPP1, CTDSPL, CUX1, CYRIB, DBF4, DDB1, DDX10,
DDX39B, DDX50, DENND1A, DENR, DIPK1A, DLAT, DNAH14, DNAJA1, DNAJB6, DNAJC11, DNAJC2, DNAJC6, DNPEP, DPM1, DST, DTL, DYNC1H1, DYRK1A, EEF2K, EHMT1, EIF2B3, ELOVL5, ELOVL6, ERCC3, ERGIC1,
ESRRB, ETF1, ETFA, EXOC1, EXOSC1, EXPH5, FAM135A, FAM222B, FANCA, FARSB, FBXL13, FBXO17, FBXO28, FCGR2A, FGF13, FHIT, FKBP14, FLNB, FLVCR1, FNBP4, FYN, GABRG3, GALNT1, GALNT15, GALNT2,
GALNT5, GDA, GIPC1, GLG1, GNAQ, GON4L, GRAP2, GRTP1, GTF2IRD1, HARS1, HBS1L, HDAC4, HECW2, HEPH, HERC4, HIVEP2, HM13, HS3ST3A1, HYOU1, IARS1, ICE2, IGF2R, IKBKB, IL12RB2, IL6ST,
IMMP2L, INPP5B, INTS10, IP6K1, IRF3, ITGA2B, ITPR1, JAK2, JARID2, JPT2, KCNQ5, KIF13A, KIF1B, KLHDC4, KLHL18, KLHL20, KNOP1, KPNA2, KRT10, KSR1, LARP4, LCP2, LEPROT, LETMD1, LIMD1,
LMAN1, LMO2, LRBA, LRP8, LRPPRC, LRRC58, LRRC61, LSM14A, LTBP1, LYN, MACF1, MACROD1, MACROH2A1, MAN1A1, MAN2A1, MANBA, MAP1B, MAP3K20, MAP4, MARK2, MBNL1, MBNL2, MBOAT2, MECR, MEF2C,
MEIOB, METTL15, MFGE8, MIA3, MIB1, MINDY3, MKRN1, MRPS25, MSI2, MTF2, MTOR, MYB, NAA25, NACC2, NALF1, NAMPT, NCKAP1, NDC1, NDUFA10, NDUFB11, NEBL, NELFCD, NLK, NLRP1, NOP14,
NPHP4, NR6A1, NRIP1, NSD2, NSUN2, NUDCD1, NUP107, PARD3, PARD3B, PARPBP, PCDHB16, PCMT1, PER3, PFKFB3, PHF20, PHLPP1, PICALM, PIEZO1, PIGL, PIK3C2A, PIP4K2A, PITPNA, PJA2, PKP4, PLA2G12A,
PLAGL1, PLCD1, PLEC, PLEKHM2, PLOD3, PMS1, PNISR, PNKP, PNPT1, POLR1B, POLR3G, PPARGC1B, PPIB, PPID, PPP2R5E, PRKAR1B, PRKDC, PRKRIP1, PRPF40A, PRRC2B, PSMA1, PSMB5, PTH2R, PTRH2, QPCTL,
QPRT, RAB27B, RAB7A, RABGAP1L, RAD51B, RAD54L, RAD9A, RANBP2, RAP1B, RARS1, RARS2, RASA2, RBM20, RBM25, RBM33, RCOR1, RERG, RHAG, RHOH, RNASET2, RNF149, RNF217, RNF40, RNGTT, RPF2,
RPL22, RPL23A, RPL37A, RPS6KC1, RPTOR, RREB1, RSBN1L, RUNX1, SAMD4A, SART3, SASH1, SASS6, SATB2, SCAI, SCAMP3, SCAND3, SCARB1, SCD, SCG3, SEC24A, SENP5, SENP6, SEPTIN6, SERGEF, SERPINA2,
SETX, SFMBT2, SFTPA2, SH3BGRL, SHLD2, SINHCAF, SIPA1L3, SIRAL1, SIRAL2, SIRT1, SLC22A23, SLC25A17, SLC25A33, SLC25A37, SLC25A42, SLC27A5, SLC35F5, SLC37A3, SLC38A6, SLC39A11, SLC44A2, SLC6A6, SLC7A1, SMARCC1, SMARCC2,
SMC6, SMIM8, SMYD3, SND1, SNF8, SNRNP40, SNRNP70, SNRPC, SNX27, SOCS2, SOCS4, SOS1, SPC25, SPIDR, SPPL2B, SPTB, SRBD1, SRFBP1, SRRM1, ST6GAL1, STARD8, STAT5A, STIL, STRIP2, STT3B,
STX16, STXBP5, STYXL1, SUMO2, SUPV3L1, SUSD6, TAF15, TAF1D, TAF4B, TANGO2, TANGO6, TBCD, TENM1, TET1, TET3, TEX10, TEX15, TFRC, TGFBR1, THRB, TIAM2, TIMM23B, TMED8, TMEM108, TMEM120B,
TMEM135, TMEM167A, TMEM181, TMEM267, TNFRSF10A, TNIK, TOP1, TOP6BL, TPST2, TRAF3, TRAP1, TRIM44, TRIM66, TRIP12, TRIT1, TRMT2A, TRMU, TSEN2, TUBGCP4, TULP4, TUT4, TXNDC11, UBA6, UBE2D2, UBE2E2,
UBE2K, UBE2L3, UBE3C, UBN2, UBP1, UFD1, UGGT1, URB1, USP47, USP48, UTP6, VEZT, VKORC1L1, VMP1, VWA8, VWDE, WAPL, WDFY3, WDPCP, WDR4, WDR43, WDR73, WDSUB1, WNT5B, WRN,
WWC2, XKR3, XPO1, XPO5, XPR1, XRRA1, XYLB, YES1, YIPF4, ZBTB40, ZC3H18, ZC3HAV1, ZEB2, ZFPM2, ZFYVE28, ZMYM2, ZMYND8, ZNF282, ZNF398, ZNF431, ZNF586, ZNF609, ZNFX1, ZZZ3

Down-regulated or lower (500):
AAK1, ABO, ACIN1, ACTN4, ACTR3, ADAMTS3, ADD3, AFF1, AFF4, AGO3, AGPAT3, AHNAK, ALG13, ANK1, ANLN, ANTXR2, ANXA1, APLP2, ARF1, ARFGEF2, ARHGAP15, ARID1A, ARID1B, ARID2, ASH1L,
ASPM, ATAD5, ATG10, ATP11B, ATP11C, ATP13A3, ATP5F1B, ATP6V0A1, BAZ1A, BAZ2B, BCL2L13, BICRAL, BMAL2, BMPR1A, BNIP3L, BPTF, BRAF, BRCA2, BRD10, BRWD1, BSG, BTBD1, CABIN1, CANX, CAPZA1,
CBFA2T3, CBL, CCDC88A, CCNI, CCP110, CDC25C, CDC27, CDH12, CDK12, CDK17, CENPC, CENPE, CENPF, CENPP, CEP152, CEP350, CEP85L, CHCHD3, CHD4, CHD9, CLASP2, CLCN3, CLIP1, CLIP2, CLOCK,
CLTC, CMC4, COA1, COMMD1, COPB1, COX8A, CRADD, CREBBP, CRK, CSNK1A1, CUL2, DCAF10, DCAF7, DCTN4, DDIT4, DDX46, DEK, DENND1B, DHX9, DIAPH1, DIDO1, DLG1, DLGAP3, DNAJC1, DNAJC5,
DNAJC7, DOCK11, DOCK8, DSCAM, E2F3, ECD, ECE1, ECPAS, EEF2, EGFL7, EGLN1, EHBP1, EIF2S2, EIF4G1, EIF5AL1, EIF5B, ELF2, ELOF1, ELP4, ENO1, ENOX2, EP300, EPB41, EPC1, EPM2AIP1,
EPRS1, EPS15, ETV6, EVI5, EXT2, EZH2, EZR, FAF1, FAM13B, FAM171A1, FAM178B, FAM20B, FANCC, FANCI, FARS2, FBXO11, FCHSD2, FER, FKBP5, FLNA, FOXN2, FOXO3, FRYL, G3BP2, GAB2,
GABPB1, GABRE, GAPDH, GBE1, GGA2, GGA3, GIGYF2, GLO1, GLUL, GLYR1, GMPR, GOLGB1, GOLM2, GOT2, GPCPD1, GPSM2, GTF2I, H2AC6, H2AZ2, H2BC11, H3-3B, HBE1, HBG1, HBG2, HDAC1,
HDAC8, HECTD1, HECTD4, HELZ, HERC1, HIC2, HIP1, HLCS, HMGA1, HNRNPLL, HNRNPR, HNRNPUL1, HSP90AA1, HSP90AB1, HSPG2, IGF2BP1, IGF2BP2, ILF3, IP6K2, IPO9, IQGAP1, ISYNA1, ITFG1, JMJD1C, JUP,
KANSL1, KAT6A, KATNBL1, KCTD20, KDELR1, KDM2A, KDM4B, KDM4C, KDM5A, KHDRBS1, KHSRP, KIDINS220, KIF14, KIF2A, KMT2C, KMT2E, KNL1, KNTC1, KPNB1, KRIT1, KRT8, LAMP2, LAPTM5, LASP1, LATS1,
LBR, LDHA, LLGL2, LMNA, LOC112694756, LRP12, LRPAP1, LTBP4, MAP3K4, MAPK1, MAPRE2, MARCHF3, MARK3, MAZ, MBD5, MCM5, MCM7, MCM8, MCM9, MED13, MED13L, MED15, MED27, METAP1, METTL8,
MFSD11, MFSD12, MIS18BP1, MKI67, MKLN1, MOB1B, MOB3B, MORC3, MRPL37, MTDH, MTM1, MTMR3, MUSK, MYO1D, NAP1L1, NAP1L4, NARS1, NBEAL1, NCALD, NCAM2, NCAPD2, NCAPG, NCOA1, NCOA3, NDE1,
NFAT5, NFATC3, NFYC, NIBAN1, NIPBL, NKTR, NMU, NPEPPS, NPRL3, NRDC, NSMCE2, NUCKS1, NUSAP1, OAZ1, OGDH, OIP5, OSBPL3, OSBPL8, P2RX1, P4HA1, P4HB, PBRM1, PCDH9, PDE3B, PDE8A,
PDPK1, PFN1, PHACTR4, PHF21A, PHTF2, PI4KA, PIAS1, PIK3CG, PKD1, PKM, PLCL1, PLIN3, PMEPA1, POGZ, POLA1, POLK, POTEF, POU2F1, PPM1H, PPP1CA, PPP1R10, PPP1R9B, PPP2R5A, PPP2R5C, PPP3CA,
PRELID2, PRKCA, PRKCB, PRMT3, PROC, PROS1, PRR14L, PRRC2C, PTGES3, PTP4A2, PTPN7, PTPRA, PTPRS, PUM1, PUM2, QKI, RAB3GAP1, RAI1, RALY, RANBP9, RASSF3, RBBP4, RBL1, RBM26, RBMX,
RCSD1, RERE, REV1, RHBDD2, RHD, RICTOR, RIPOR3, RNF115, RNF138, RNF24, ROCK2, RPL12, RPL13A, RPL15, RPL28, RPL29, RPL30, RPL8, RPLP0, RPRD2, RPS11, RPS12, RPS14, RPS6, RPS6KA5,
RPS7, RPS8, RPSA, RSL1D1, RSL24D1, RTN3, RTN4, SAE1, SBF2, SCAF4, SCFD1, SEC31A, SEMA4B, SERP1, SET, SETD5, SFPQ, SGMS1, SIPA1L1, SKIC3, SLC1A5, SLC25A12, SLC25A21, SLC38A1, SLC6A8,
SLC71A2, SLC7A11, SMARCA4, SMC4, SMCHD1, SMG6, SMURF1, SNAP29, SORCS1, SOS2, SOX6, SPG11, SPOP, SPPL2A, SPTA1, SPTBN1, SQSTM1, SREBF2, SRPK2, SRRM2, SRSF4, SSBP2, SSH2, SSR4, SSRP1,
ST7L, ST8SIA6, STAG2, STAT3, STAT5B, STIM1, STK40, STRN3, SUPT6H, SUZ12, SYNGAP1, TAF3, TAOK3, TESK2, TFR2, TGOLN2, THRAP3, TIMP1, TMC6, TMEM245, TNFAIP8, TNPO1, TNRC18, TOP2A, TOX4,
TPI1, TPK1, TPM3, TPR, TRIM27, TRIM56, TRPS1, TTC3, TUBA1B, TUBB, TUBB4B, TXNIP, UBA52, UBB, UBE3D, UBL4A, UBR1, UBR2, UBR3, UBR5, UNC13D, UNKL, USP32, USP34, USP8,
VCL, VPS13B, VPS13C, VPS54, VTI1A, WAC, WDR26, WDR44, WDR45, WWOX, XRCC5, XRN1, YME1L1, YWHAZ, ZBTB38, ZBTB44, ZDHHC5, ZFAND3, ZFX, ZMYM4, ZNF106, ZNF207, ZNF318, ZNF407, ZNF846
